Organism: Homo sapiens
Source: Harmonizome dataset LINCS L1000 CMAP Signatures of Differentially Expressed Genes for Small Molecules
Set type: small molecule perturbation
Association: gene-small molecule associations by differential expression of gene following small molecule perturbation
Measurement: gene expression by L1000 assay

Increased expression (48):
- 1060P11.3
- BHLHE40 (basic helix-loop-helix family member e40)
- C3 (complement C3)
- CAMK2N1 (calcium/calmodulin dependent protein kinase II inhibitor 1)
- CD48 (CD48 molecule)
- CD8A (CD8 subunit alpha)
- CHRDL1 (chordin like 1)
- CXCL13 (C-X-C motif chemokine ligand 13)
- DDIT4 (DNA damage inducible transcript 4)
- DNAJB9 (DnaJ heat shock protein family (Hsp40) member B9)
- DUSP5 (dual specificity phosphatase 5)
- EDEM1 (ER degradation enhancing alpha-mannosidase like protein 1)
- EPAS1 (endothelial PAS domain protein 1)
- HBE1 (hemoglobin subunit epsilon 1)
- HERPUD1 (homocysteine inducible ER protein with ubiquitin like domain 1)
- HIC2 (HIC ZBTB transcriptional repressor 2)
- HSPA13 (heat shock protein family A (Hsp70) member 13)
- HYOU1 (hypoxia up-regulated 1)
- IFITM1 (interferon induced transmembrane protein 1)
- INSIG1 (insulin induced gene 1)
- JCHAIN (joining chain of multimeric IgA and IgM)
- LPAR6 (lysophosphatidic acid receptor 6)
- LPIN1 (lipin 1)
- LTF (lactotransferrin)
- MAN1A1 (mannosidase alpha class 1A member 1)
- MAP1B (microtubule associated protein 1B)
- NIBAN1 (niban apoptosis regulator 1)
- NUCB2 (nucleobindin 2)
- PLAAT4 (phospholipase A and acyltransferase 4)
- PSAP (prosaposin)
- RTN1 (reticulon 1)
- SDF2L1 (stromal cell derived factor 2 like 1)
- SFRP1 (secreted frizzled related protein 1)
- SLC6A8 (solute carrier family 6 member 8)
- SOCS2 (suppressor of cytokine signaling 2)
- SPARC (secreted protein acidic and cysteine rich)
- TFPI (tissue factor pathway inhibitor)
- THBS2 (thrombospondin 2)
- TMEM47 (transmembrane protein 47)
- TRBC1 (T cell receptor beta constant 1)
- TRD (T cell receptor delta locus)
- TRDV3 (T cell receptor delta variable 3)
- TRIB3 (tribbles pseudokinase 3)
- TRIM2 (tripartite motif containing 2)
- TSC22D3 (TSC22 domain family member 3)
- VEGFA (vascular endothelial growth factor A)
- WIPI1 (WD repeat domain, phosphoinositide interacting 1)
- ZFP36L1 (ZFP36 like 1 zinc finger CCCH-type)

Decreased expression (11):
FABP5, ID3, POSTN, S100A7, PLK1, KCTD12, TLR4, FCGBP, SATB1, KLK10, CCNE2

Gene list: BRD-K62221994_-666_MCF7_6.0_h_10.0_um
